# Aspirin-35 mg/kg in Corn Oil-Rat-Heart-5d

Organism: Rattus norvegicus
Source: Enrichr library DrugMatrix
Set type: genes differentially expressed in rat or human cells and tissues after a compound
Resource: https://ntp.niehs.nih.gov/drugmatrix/

Up-regulated or higher (303):
Abcb10, Acadl, Acta1, Actn2, Adprhl1, Ahdc1, Ak3, Akr1a1, Anapc5, Anp32a, Arid2, Arl6ip5, Arl8b, Atp2b1, Atp5f1a, Atp5f1d, Atp5mc1, Atp5mc3, Atp6v1h, Babam1, Baiap2, Bckdhb, Bcr, Brd2, Bsg,
Btf3, Bzw1, C20h6orf136, Casq2, Cavin1, Cavin3, Cblb, Ccdc86, Ccl2, Ccnd2, Ccni, Ccnt2, Cd36, Cd48, Cd63, Cdc42, Cdh13, Cdk19, Cipc, Cisd1, Ckm, Clic2, Cnot8, Cope, Cops9,
Copz1, Cox17, Cox6a2, Cpd, Cpne3, Csde1, Csrp3, Cstb, Ctdsp1, Ctsh, Cul3, Cul5, Cxxc5, Cycs, Cyp51, Dcn, Ddi2, Ddx24, Ddx6, Decr1, Degs1, Dram2, Dynll2, Echs1, Eef1b2,
Efr3a, Ehd2, Ehd4, Eif3a, Eif4ebp1, Emc2, Emc3, Eml2, Eps8, Erg, Ergic1, Etfb, Fads3, Fbl, Fbxo6, Fgl2, Fhl1, Fitm2, Fkbp5, Fth1, Gadd45a, Gadd45gip1, Gda, Glul, Gnb1,
Got2, Hbs1l, Hddc2, Hip1, Hipk2, Hmgn1, Hmox1, Hspa4, Hspb7, Id1, Id3, Idh3g, Ikzf5, Immt, Isg20l1, Itga7, Itgb1bp2, Itm2c, Ivns1abp, Jade1, Kcnk3, Klf4, Klf6, Klf9, Kmt5a,
Lamp2, Lamtor2, Laptm4b, Ldb3, Ldhb, Lgals3, Lman1, Lmcd1, Lmod2, LOC120102456, LOC685548, LOC690109, Lypla2, Macrod1, Magt1, Map1a, Mapk8ip1, Mbd3, Mdh1, Mfap5, Mrfap1, Mrpl16, Mrpl42, Mrpl43, Mrpl45,
Mrps11, Mrps16, Mrps18b, Mrps5, Mrps7, Mtch2, Mxd4, Myadml2, Myl3, Mylk3, Mypn, Nap1l4, Ndufa3, Ndufb10, Ndufb5, Ndufs7, Nf1, Nfib, Nit1, Nr0b2, Optn, Oxa1l, Oxr1, Pacsin3, Pafah1b1,
Palm2akap2, Park7, Pcbp1, Pcbp4, Pdia3, Pdk2, Pdk4, Pdlim1, Pdlim5, Pdp1, Pdrg1, Penk, Pfdn1, Pfkm, Phospho1, Pi16, Plcd1, Pln, Plpp3, Pmvk, Pnpla2, Pole4, Ppp1ca, Ppp2ca, Ppp3ca,
Psenen, Psma1, Psma5, Psmd12, Psmd4, Ptgr2, Ptp4a3, Pxmp4, Qki, Rab29, Rab4a, Rabl6, Rac1, Rai14, Ramp2, Rapgef5, Rasa1, Rbm25l1, Rbm8a, RGD1563521, Rgs4, Rgs5, Rhoa, Rnasek, Rnf10,
Rnf114, Rock2, Rpl10a, Rpl12, Rpl23, Rpl6, Rps10, Rps11, Rps20, Rps8, RT1-Da, Rtl8a, Rtn4, S100a16, Samm50, Sccpdh, Sdhb, Selenow, Serf2, Sertad2, Sesn1, Sft2d1, Sgcb, Sh3bgr, Slc25a20,
Slc25a4, Slc2a4, Slc7a9, Smap2, Snw1, Sod2, Sox18, Srrm2, Stard7, Stat3, Stx7, Dst, Swi5, Tcea3, Tcf4, Tcp1, Tcp11l2, Tmed9, Tmem147, Tmem204, Tmem256, Tnfrsf12a, Tnpo3, Tnrc6a, Tns1,
Tpt1, Trim72, Tubb4b, Txn1, Txndc12, Txnip, Ube2b, Ube2g1, Ube2z, Ubl3, Ubqln1, Ugp2, Uqcc2, Uqcrc2, Usp28, Vamp5, Vps29, Wbp1l, Wbp2, Wdfy1, Wsb2, Xirp1, Ybx3, Yme1l1, Zbtb7a,
Zeb1, Zfand6, Zfhx4

Down-regulated or lower (297):
Abi3bp, Abra, Acaa2, Acadm, Acads, Acat1, Ackr3, Acsl1, Acsl3, Adora3, Aifm1, Akap17a, Akt1, Akt2, Alas1, Ankrd10, Ankrd13c, Ankrd46, Ankrd9, Apoo, Aqp7, Arhgap21, Atf3, Atp1b1, Atp5f1c,
Atp5mf, Atp5pb, Atp5po, Baat, Babam2, Bag1, Bmal1, Bola3, Bpnt1, Btg2, Bud31, Bzw2, C1qbp, Calm2, Calm3, Capg, Capn15, Cav1, Ccdc141, Ccdc80, Ccn2, Ccng1, Cdc5l, Cdk11bl1, Cep85,
Chchd3, Chordc1, Chpt1, Churc1, Ciao2b, Ckap5, Cltc, Col4a5, Col6a1, Copa, Coq3, Cox5a, Cox7b, Cox8b, Cpt1b, Cryab, Cs, Ctbp1, Dennd2b, Depp1, Dlat, Dlc1, Dnaaf9, Dnaja2, Dock9,
Dsp, Dusp3, Dync1i2, Dyrk2, Eef1g, Egln1, Egln3, Eif2b4, Eln, Faap24, Fam111a, Fam120a, Fam162a, Fblim1, Fbln5, Fbxw5, Fh, Fhl2, Fkbp1a, Flna, Fos, G0s2, Gabarap, Gask1b, Gclm,
Gfm1, Gja1, Glod5, Gpc1, Gpcpd1, Gstp1, Guk1, Hadh, Hadhb, Hibadh, Hk1, Hmga2, Hnrnpk, Hnrnpm, Hopx, Hrc, Hsbp1, Hspa5, Hspa8, Hspb6, Hspb8, Htra1, Htra3, Ibsp, Ifit2,
Ifngr1, Ifrd1, Igfbp5, Inha, Inhbe, Jtb, Kcna2, Kdelr2, Klhl7, Ldha, Ldhal1, LOC100910973, Lrpprc, Ltap1, Ltbp4, Mag, Man1c1, Marcks, Mavs, Mdh2, Mfn2, Miga2, Mknk1, Mlip, Mlycd,
Mmp14, Mmp2, Mpc1, Mrpl28, Mrps23, Mrps33, Mrps35, Mtus1, Myadm, Myh11, Myh9, Ndfip1, Ndufa10l1, Ndufa5, Ndufb11, Ndufb8, Nedd4, Nek7, Nek9, Nexn, Nlgn2, Nme2, Nptxr, Ntmt1, Nudt4,
Oas1b, Obscn, P4hb, Pabir1, Pacc1, Pacsin2, Pcca, Pde4dip, Pdk1, Pdlim3, Pecr, Pgam1, Pgk1, Phb2, Phlda1, Phldb1, Pitpnb, Pkdcc, Pklr, Pla2g5, Plaat3, Plat, Plpbp, Plpp7, Pmp22,
Podxl, Pofut2, Popdc2, Ppfibp1, Ppp1cb, Ppp1cc, Ppp1r3c, Prdx1, Prdx2, Psma2, Psma4, Psmd2, Psme1, Ptcd3, Pts, Rab28, Rack1, Raly, Rbm10, Rbm39, Rbpms2, RGD1561181, Rnase4, Rnpep, Rpl32,
Rps15, Rps17, Rps19, Rps3a, Rps6, Rrad, Rreb1, Schip1, Sdcbp, Selenof, Selenop, Shank3, Slain2, Slc12a7, Slc16a1, Slc25a3, Slc38a2, Slc4a1ap, Sln, Smad5, Smim7, Snrnp27, Snrpel1, Sorbs1, Spag9,
Sparc, Sparcl1, Spink8, St3gal6, Stk10, Stmn1, Suclg1, Sulf2, Sypl1, Tacr1, Tfrc, Tgm2, Tgoln2, Timm10, Timm17a, Timm8a1, Tle5, Tmed2, Tmem14c, Tmem222, Tmem41a, Tmem50a, Tmem82, Tnfsf12, Tnni3,
Tpm1, Tpm2, Trak1, Trak2, Trim35, Tspan12, Tuba1b, Ucp2, Uqcrh, Urod, Usp14, Usp33, Vdac2, Vdac3, Vegfa, Vps51, Wdr13, Wdr83os, Ywhah, Zc3h15-ps3, Zfp36, Zfp638
